# CPC008 A375 6H-mls-0435534.0001-10.0

Organism: Homo sapiens
Source: Enrichr library LINCS L1000 Chem Pert
Set type: genes differentially expressed after treatment with a drug or compound
Resource: https://clue.io/

Up-regulated or higher (25):
AASS, ADRB3, AK2, APMAP, ASB4, CDC14B, DLEC1, DYNC1LI2, HLA-DRA, MLNR, NPRL3, NQO2, NRTN, PPP1R14B, RFX1, TBC1D1, TGFB2, ZNF512B, ZNF787, ZNF79, ZNF821, ZNF83, ZNF862, ZNHIT3, ZNHIT6

Down-regulated or lower (10):
ACTL8, IGFBP1, STX4, IL6ST, COPZ2, LINC00574, CSNK1G1, GDPD5, DFFB, DNPH1
